Gene set: TGFBR2_KO_GDS5008_282_mouse_Embryonic palatal mesenchymal cells
Species: Mus musculus (genes given as human orthologs)
Database: Harmonizome dataset GEO Signatures of Differentially Expressed Genes for Gene Perturbations
Study: GDS5008
Link: http://www.ncbi.nlm.nih.gov/geo/query/acc.cgi?acc=GDS5008
Set type: gene perturbation
Association: gene-gene associations by differential expression of gene A following perturbation of gene B
Measurement: gene expression by microarray

Increased expression (238):
TENT5C DDX50 AXDND1 SCAMP2 GBP7 FAM221B ZDHHC21 FRAT2 IL33R AGPAT5 NET1 STC1 FAM8A1 AGT U2SURP CHAMP1 BDH2 PRELP CXCL10 GPR50 MMD2 SF3B3 ACBD5 SP1 COLEC12
MIF GIPC3 SEZ6L2 SOD1 TSHZ2 SGSM2 DALRD3 KDM4D TLX1 SLAMF8 SYT13 CLDN10 TENM4 BCAS3 DBT EIF3I PSMB9 SCIN GPR31 CXCL16 RHOBTB2 MARK1 FGF5 LY86 GBP2
GPR65 CD69 HIF3A DDX3Y AQP4 SMURF1 GABRR2 TMEM26 LTB DUSP1 NSD2 SLC6A18 GBP4 CSF2 GREM1 GBP6 AIF1 RPL19 PHF11 TMC7 RASL11A ITGA6 ADM ADORA1 MAP3K8
BLNK OR2S2 MTUS2 SERPING1 SLC10A6 PTBP1 VSTM2A IFT81 PITPNB SNED1 GPR150 CDH1 LRRC36 IL10 FBXO2 GNGT2 IRGM ATP2A1 UBE2D2 SEC11C KIF14 CLIC4 AKAP8 LEPR RPS11
SMPD3 USP18 FOS MYF5 LDHB GATM ASB2 DAGLB ACTL7A CCAR1 RTP4 SPATA17 TWIST2 POLR3C KLK8 PRRG2 CLU SLAMF9 AHRR ITIH5 IFIH1 POF1B ADAMDEC1 CUBN KHSRP
IL13RA2 LIN28B FOXQ1 AKR1C3 NDUFAF3 PGBD5 GPM6B RARRES1 DDX3X FBP1 TFE3 GDPD2 BCL7A PDGFRA DIO2 CRK COX5A IFIT1B SLCO2A1 CD244 CDHR5 NKD2 PDZK1 FOXG1 CHRND
RPS5 DTX3L CTNNA1 NOC2L ATP6V0D2 LGR6 HP WNT10A CC2D2A PLPP6 RNF222 RGN SLC10A3 NUP210L FBXL15 PPP2R5E IFI44 DHX34 PLPP3 CALB1 SEPTIN4 NPPC IFIT3 PARP9 LAMA3
CASP4 PRKAR2B ICAM1 ITGA8 CD274 TFAP2B HOXB4 ZBP1 SH2D1A IRF7 DKK4 TRAF3IP3 SLC15A4 PLEKHG2 HTRA4 NTN3 PARP14 SPEM1 UBE2L6 FGL1 WDR37 CTSC CX3CR1 PRKN PDC
SLC9B2 UGT2B28 SYNDIG1L CXCL3 MMP10 JAK2 RLF SPNS2 PSKH1 SUSD5 SPIB TBCA RERG AVPR1A TSSK1B RPL13 RBP1 ZFP36 IL1RAPL2 CDH8 ELAVL4 RGS16 PHF1 RPS23 CCK
HECW1 PLXNC1 RGS1 RCAN1 ZNF750 PARM1 SLCO4A1 FABP7 SNX21 ABHD16A OSTF1 CCT4 SFRP1

Decreased expression (238):
ACAP3, ACTA1, ADAMTS6, ADAMTSL3, ADAT2, ADCK1, ADCY2, AKAP5, AKIRIN1, ALCAM, ALDH16A1, ALDH1L2, AMACR, ANTKMT, AP3S1, AP4M1, ARFGEF3, ARG1, ARMC2, ASIC5, BARX1, BMP2, BRPF1, C16orf90, C1QTNF3,
CA6, CACFD1, CACNA1E, CALML3, CAPN5, CCDC73, CCN4, CCNA1, CCNE2, CCNT1, CD200, CD200R1L, CD34, CD68, CD93, CDH2, CHGA, CHMP7, CHODL, CLEC11A, CLEC4D, CLEC6A, CLTB, COA5, COG5,
COL11A1, COL8A1, COL8A2, COPZ1, COX19, COXFA4L2, CPSF4L, CPXM2, CRABP2, CSRP2, CTHRC1, CYYR1, DACH2, DCUN1D5, DDIT4L, DENND6A, DKK2, DLX5, DPYSL3, DSTYK, DUSP14, DUSP26, EHMT2, EIF4A1, ENPEP,
ENTPD3, ETHE1, F13A1, FAM120B, FAM149A, FEZF2, FIBIN, FLRT2, FOXC1, GAP43, GDF10, GGNBP2, GLOD5, GLRB, GMPR, GPC1, GPD1, GPHA2, GPLD1, GPNMB, GRK1, GSC, GTF2B, GTF3C1, H19,
H2AZ2, HAL, HAS2, HEATR6, HES1, HMGCS1, HOXD12, HS6ST2, HSD17B1, HTRA1, IGF2BP3, INTS12, ITGBL1, KCNK1, KCNT2, LAMA2, LDLRAD3, LETMD1, LMOD1, LOC728637, LRRC17, LRRTM1, LSAMP, LSR, LVRN,
LYNX1, LYPLA1, MAP3K10, MARCHF4, MARCO, MCAM, MEST, MEX3B, MFAP4, MFSD2B, MGLL, MIA2, MINAR1, MKX, MLH1, MMP12, MMP8, MOXD1, MPHOSPH10, MRC1, MRPL30, MSL2, MYO5A, MYT1L, NACC2,
NIBAN1, NNMT, NR5A1, NUS1, OGN, OMD, PAPLN, PAX3, PAX8, PCDHB3, PDGFC, PDHA1, PDZRN4, PERP, PF4, PIK3R3, PLCB1, PLIN3, PLOD2, PLXNB1, POLR2K, PRM3, PRP4K, PRSS35, PTPN20,
PTPRR, RAB5C, RAI2, RBM46, RBP4, RBPMS2, REEP1, RELN, RFLNB, RNF128, RPS8, RRAGA, RSPO3, RTL3, RXFP1, SEMA3A, SERF2, SERPINB1, SERTAD4, SLC26A7, SLC39A1, SLC7A3, SLITRK6, SMARCD1, SMC1A,
SMDT1, SMIM15, SMNDC1, SMOC2, SMTN, SRPX2, SRXN1, STAC, STMN2, STN1, SYAP1, SYF2, SYTL1, TAF9B, TCFL5, TFPI2, TLL1, TMEM119, TMEM132C, TMIGD1, TOB2, TRIB3, TSSK3, TUBB3, UCMA,
UGT2B10, UPP1, UVSSA, VWC2L, WASF1, WIF1, WNT2, WNT5B, WRN, ZDBF2, ZMIZ2, ZNF182, ZNF335
